# Wt1 (DataSet_11_179)

Organism: Mus musculus
Source: KnockTF
Method: differential expression after knockdown or knockout of a transcription factor or cofactor; direction is not given

Most changed genes, in the source's order (500):
Plscr2, Agtr2, Ceacam14, C3, Tcf23, Ang2, Neb, Gm4871, Cylc1, Ripply2, Lrrn4, Pdlim4, Olr1, Capza1b, Ccdc146, Krt82, S1pr5, Tssk2, Sult2b1, Klrc3, Gabra5, Nap1l5, Gdpd2, Dapl1, Tacstd2,
Hpcal4, Rtn1, Defb19, Pnma1, Defb41, Ccdc159, Hrnr, Wt1, Scrg1, Spag8, Prl6a1, Unc79, Vmn1r49, G530011O06Rik, Fcgr3, Camsap3, Scube3, Wnt2, G0s2, Zscan2, Fam170a, Strip2, Asic3, Cd83, Pcdh11x,
Edn1, Amz1, 4732490B19Rik, Aldh3a1, Them6, Vmn1r11, Agmo, Ces2b, Arrdc5, Fezf2, Fgf8, Hsfy2, Map10, Gxylt2, Rerg, Epcam, Angptl7, Serpina3g, BC051019, Klk7, Rbm11, Slc15a3, 3010001F23Rik, Ctsg, BC037032,
H2-Q2, 1700019A02Rik, Vnn1, Tmem202, Gpr149, Adam18, Btnl10, Pdzrn4, Nkx6-3, Ccl17, Rps15a-ps6, Abca4, Cyp2s1, Uchl4, Snx32, AU015836, Cpz, Cebpa, Trappc2, Gsdmcl1, Adipoq, BC030500, 2300002M23Rik, Myo7b, Vmn1r47,
Clec12b, Tesc, Cfp, Apmap, Gjb5, Txndc2, Clcn3, Cgref1, Gp9, Klra1, S100a8, Rasip1, Susd5, Cfb, Dmbt1, Or14j9, Sncg, Gramd1c, 4930554C24Rik, Gstt2, Il33, A930001A20Rik, Sox21, Clec2i, A330048O09Rik,
Mmp3, Acsf2, Cpn2, Prl2a1, Pzp2, 2810429I04Rik, Capsl, Fabp2, Gm14057, 7420700N18Rik, Cxcl5, Islr, 1700030C10Rik, Sema3d, Proca1, Slc1a6, 1700054K19Rik, 1700061F12Rik, Foxl2os, Wfdc1, Ccl11, Slc9a2, Mal2, Gfi1, Fam162b,
Lin28a, Snf8, Arl13a, 1700022A22Rik, 8430437L04Rik, Tnfsf14, Alcam, Ano1, Cerkl, Adam6a, Prss56, Rpl3l, 1810034E14Rik, Hmbs, Samt4, Cyp2j13, Fgf20, Hyal5, Cd200, Cts8, Dkk4, Chst3, Gm6277, Tagln, Muc1,
Henmt1, Taldo1, 4930593A02Rik, Tex16, Tmco5b, Adam7, Klhl29, Akr1c14, Ms4a2, Frat1, Prr5l, Pparg, Arl14, Lemd1, Mup3, Tgfb3, Khdc1a, Samsn1, Gm20199, Ankrd45, Slit3, Rgs13, Oas2, Zbbx, Spaca7,
Hrh4, Fgf5, Hmcn1, Vmn1r42, Morn5, Olig2, Itih3, Ms4a13, Usp26, Dhrs3, Acadl, Nme1, Or52a5, Tnxb, Alpk1, Guk1, 4933436H12Rik, Cimip4, Nrgn, 1600014C23Rik, Zfp735, Klra15, Mest, Reep6, Rhbdl3,
Cyp2c39, Cdhr2, Nckap5, Fhl3, Spink10, Bmper, 4930428O21Rik, Krtap4-2, Trib2, Tmem247, Cdh18, Ppp1r17, Tfec, Lmod2, 4933416E03Rik, 1700017G19Rik, 4933402C06Rik, Ildr1, Vmn1r13, Tmem178, C430002N11Rik, Veph1, Nkg7, Ccdc68, Lcn5,
Pla2g2e, Serpina1c, Lce1c, Fpr1, Cnr2, Krt23, Wnt3, Chrnb3, 6720468P15Rik, Hspb3, Prl5a1, Xcl1, Sema3g, Lta, 4931429P17Rik, Snhg14, Serpina1b, Fbln5, Klk10, Ntn4, Defb13, Sh3tc2, Ctsw, St6galnac1, Cds1,
Ctla4, 1600023N17Rik, 4930594C11Rik, Ctxn1, Srp54b, Mtnr1a, Gkn2, Abca16, Icam2, Ptprz1, Calcr, Pex10, Tmem255a, Ces1g, Blvrb, Drc12, Adh6-ps1, Klra19, Fut7, Prl8a8, Akr1c18, Slc51b, Mapk12, Isoc2b, Lbp,
Slitrk6, Rhag, Phex, Krtap13, Ccl5, Igsf10, Slc67a1, C920009B18Rik, Mgp, 2610027K06Rik, Agxt2, Upk3b, Slc39a2, Gas1, Exoc3l, Ablim3, Plk5, Hormad1, Atp1a1, Lgals6, Pdk4, Ces1f, Pnma3, Plekha6, Sun3,
Lyzl4, Cylc2, Ppp1r7, Pkhd1, Apof, Scnn1g, Krtap9-20, Cyp2b13, 4930555B11Rik, Gabrr1, Zfy2, Hcls1, Apobec4, Crh, Tmprss11a, Gpatch11, 1700105P06Rik, 1810053B23Rik, Cdo1, Pgm5, Stk32c, Oc90, Wasf1, Fsd1, Acsl4,
Rassf9, Synpo, Cep72, Gm4792, 4922502N22Rik, Itga1, Xkr4, Flrt3, Cyp11b1, Gzmf, Tax1bp3, Dema1, Foxn4, Ccnb3, Fbxo15, Tmem232, 2410004I01Rik, Kazald1, Zfp874b, Crygb, Sult1c1, Shh, Stk11ip, Medag, Gjd4,
Cldn23, Fcgbp, Adamts8, 5430402E10Rik, Ucn3, Padi4, Mipol1, Sh2d4a, Kcnc2, Acap3, B930059L03Rik, Vmn1r15, Egflam, Agrp, Mc2r, Lifr, Pdcd1, 7630403G23Rik, Tmprss11d, 2410124H12Rik, Ccdc163, Palm, Cpne6, Capn13, Fgl1,
Prl8a9, Fgl2, Cda, Akr1c19, Hba-a1, St3gal1, Rnf39, Fga, Pebp4, 4930488L21Rik, Tshz3, Gm4850, 5730409E04Rik, Osr2, Ces2g, Esyt3, Sele, 1700086O06Rik, S100a14, Gsdmc2, 4833439L19Rik, Cdc123, Nkx2-9, Fgf21, Crisp1,
Sh2d1a, Cimip6, Npb, Nos2, Vdr, Stac3, Kcnj2, E030024N20Rik, Ebi3, Rai2, Asb17, Fam228a, Msx3, Il18, Dlk1, Nlrp12, Apoc4, Cfap96, Cfh, Mup4, Slc22a7, Wscd2, Havcr2, Smcp, Tmprss13,
Vegfb, B3gnt3, Svopl, Acp5, Abtb2, Hmgb4, 1700123O21Rik, Pcbd1, Nxf3, Fktn, Slco6b1, Exoc5, 1700047M11Rik, Gm20556, Tlr8, Dse, Msh4, Kcnk12, Nid2, Magea4, Slco1c1, Dcn, Tmem25, Pdcl2, Neurog2,
2900041M22Rik, Cpm, Ak7, Prss3, Atg9b, Pcdhb13, Slc6a20b, 1810007D17Rik, 6430710C18Rik, Vac14, Amfr, Mpp2, Tctn1, Adam26a, Il22ra2, Sack1f, Iqch, Spint4, Plxnd1, Myo1d, Gja8, Ahsg, Npr1, Rgs7bp, Tchhl1
